GSE218580 1 V 0 FENTANYL MOUSE
Mus musculus, Enrichr library RummaGEO DrugPerturbations 2025

Study: GSE218580
Set type: genes differentially expressed after treatment with a drug or compound
Resource: https://rummageo.com/

Up-regulated or higher (608):
Dlx2 Calcr Ppp1r26 Jag2 Cdk14 Smarcc2 Whrn Dync1i1 Rangap1 Gprasp1 Kndc1 Taf1 Disp2 Sgsm1 B3galnt1 Nalf1 Pcdh20 Magee2 Slc5a5 Mtfp1 Dtx1 Dcaf5 Prkar2a Adgra1 Macf1
Dnajb2 Slc25a22 Glra2 Pcdh19 Glra3 Ndn Tubb4a Tub Nrsn2 Pigk Eml2 Cnksr3 Vwa5b1 Trappc14 Rnf216 Chl1 Garnl3 Lrsam1 Susd2 Plcxd2 Acot7 Prr32 Tctn2 Oprl1 Ptpru
Atp9a Dscam Kcnk9 Grsf1 Gprasp2 Lmtk3 Csde1 Cds2 Vps37d Fubp1 Pnma8a Ttc14 Pspc1 Peg10 Pdxp Cracd Bag2 Trim32 Syt11 Crh Cand1 Slc24a3 Slc7a3 Bex2 Isyna1
Prmt7 Tdrd5 Sobp Dync2h1 Lonrf2 Rhbdd2 Hjurp Ache Sv2a Loricrin Araf Pja1 Ubfd1 Tceal1 Evi5l Npy2r Enpp5 Rpn1 Creg2 Ppp1r3f Adam11 Erich3 Txnrd3 Galnt17 Adcy6
Pak1 Prkar1a N4bp2 Cckar Ap2b1 Spryd3 Ago2 Vps13c Adcy7 Rwdd2a Map2k7 L1cam Gpr68 Kif21a Grin2d Nrip2 Cpeb3 Rtl5 Ywhah H13 Gabbr2 Fank1 Pgrmc1 Fbxl2 Pabpc1l2b
Zmat4 Adgrg1 Esrrg Bcl9 Prr36 Magee1 Tfrc Prokr2 Wnk3 Dgkk Gaa Zfr2 Adamts2 Rab9b Vsnl1 Scai Syp Impdh2 Htr7 Atp2b3 Gad2 Syt4 Arhgap26 Adam22 Immt
Scamp5 Kif5a Uchl1 Spock2 Tkt Cops5 Edil3 Sugp2 Srrm4 Dner Rims3 Cntn1 Rab3gap2 Cdip1 Kifc3 Cert1 Chodl Cd200 Mtss1 Atxn2 Mettl26 Khk Rbfox2 Mast1 Usp51
Spock1 Slc27a2 Klhdc2 Wdr6 Dgkq Csmd2 Gad1 Ppip5k1 Nell1 Tmem255a Eri3 Cyb561 Elavl4 Pnma2 Scg2 G6pc3 Fndc9 Dcbld2 Scml4 Usp29 Dhcr24 Armcx2 Sez6l Dtd2 Ndfip1
Meaf6 Syt13 Pcdh7 Olfm2 Hspa5 Dnajc21 Chd3 Tmem150c Fads3 Slit3 Cacna1g Wee1 Asb4 Nrxn3 Tcaf1 Pnma3 Gabra5 Rusc2 Spats2l Nyap1 Cep131 Kcnk12 Kif1a Mtch1 Gap43
Ak5 Elavl2 Pfkm Ankrd24 Map4 Anapc2 Dnah1 Gpr101 Rragb Dgcr2 Rac3 Etv1 B4gat1 Kif5c Bscl2 Nisch Herc3 Ambra1 Elp2 Serpini1 Kcnc4 Grik3 Akap6 Slc35g2 Usp11
Epb41l4b Vat1l Sec22c Aplp2 Pou6f2 Rab27b Igsf8 Kif26b Pkp4 Hectd4 Insyn2b Apbb1 Gabra3 Klhdc10 Stard4 Slc32a1 Gabrb1 Ncam1 Hs6st2 Slc6a17 Itga3 Epm2aip1 Mccc2 Tspan33 Pcdh18
Grik1 Slit2 Cacng2 Sphkap Fxyd6 Ywhaq Xkr8 Dpysl2 Acss2 Mnt Dlk1 Zfp57 Tmem132c Ctps2 Lpin2 Slc25a12 Th Ly6h Nynrin Rps6ka6 Cadps2 Krt18 Tmem130 Rasgrf1 Rgs10
Mboat7 Dlx1 Kif3a Slc29a2 Gnas Ddx24 Dst Gfra2 Eif4g1 Gabrg1 Cdk18 Efnb3 Ptgds Nkx2-1 Plxnc1 Kcnh2 Zmynd10 Clstn3 Trp53bp1 Bbs4 Ahi1 Strip1 Gba2 Inpp5f Ctif
Nipal3 Hdac11 Adgrl3 Clcn6 Ctnna2 Magel2 Optn Lnx1 Celf6 Galnt16 Tro Trhr Zer1 Nnat Psd2 Khdrbs2 Tbc1d9 Tenm2 Basp1 Sema4f Tenm1 Chd8 Clcn5 Lrpprc Podxl2
Uba2 Atp6v0a1 Astn2 KIAA1217 Emc1 Adprh Dnm1 Alox8 Rtn3 Madd Tmem145 Usp9x Abcf3 Cnnm1 Camkmt Ids Cadm3 Cfap251 Ncor2 Tmx4 Clasrp Thrb Tmem215 Cmtm4 Ptov1
Camk2n2 Gbf1 Ap1b1 Pgm2l1 Syngr3 Map6 Trim66 Cntnap4 Tspyl4 Rufy2 Fbn1 Ppfia2 Sez6l2 Txnl1 Pip5k1b Prkar1b Rap1gap2 Eif4g3 Dzank1 Slc8a1 Gng2 Zdhhc22 Ocrl Chd5 Grin1
Grm8 Hsf4 Pcsk1n Vps45 Drc8 Kifap3 Actr10 Golga7b Klhdc8b Psmd1 Pvalb Slc22a17 Sorcs3 Ebf1 Cgn Sqstm1 Tuba1b Baiap3 Hk1 Gnl3l Cct7 Acly Minar1 Zmat1 Dusp26
Kpna6 Dnajc6 Oxr1 Nalcn Abca5 Pnma8b Ipcef1 Nectin1 Ubr4 Ube2o Inafm1 Cyp19a1 Faim2 Kcnmb4 Ecel1 Sema5a Mapt Aard Hspa4 C2cd4c Ywhab Mta3 Resp18 Kcnj9 Nsfl1c
Acaca Prepl Arl10 LOC728392 Gpc3 Nap1l3 Rab3c Atp6v1b2 Ppm1e Pcdh17 Hyou1 Fkbp4 Tmeff2 Wipi2 Serpinf1 Syt9 Cdh13 Tubb2a Slco4c1 Camk2d Blcap Caskin1 Hsp90ab1 Fhod3 Aggf1
Frmpd3 Ate1 Snx32 Slc38a1 Zwint Pak3 Maged1 Rusf1 Trpc4 Mfsd6 Gls Glg1 Fnbp1l Prkaca Tollip Mrap2 Rims4 Cmip Tmem59l Armcx4 Elac1 Cntnap3 Cpsf1 Ap3b2 Ogt
Gdi1 Rsph4a Celsr3 Hap1 Ubap2 Cdh8 Ttc3 Uqcrc2 Map2 Ctbp2 Rgs17 Smyd3 Arl4c Grhpr Ywhag Cited1 Zcchc12 Svep1 Hsp90b1 Zbtb16 Abtb3 Slc6a7 Col4a2 Zcchc18 Lrp1b
Upp2 Aspscr1 Taf1a Bean1 Gpr161 Kidins220 Gnaz Osbpl2 Ace Ptprn Rsph9 Impact Camta1 Gria4 B4galnt4 Fam185a Opcml Slc18a1 Maea Arhgap36 Unc5d Abcg4 Nmbr Crebl2 Tmem108
Tox2 Cfap144 Pls3 Zdbf2 Tppp3 Megf8 Pafah1b1 Ap2a2 Cxxc4 Tatdn3 Stoml1 Ankrd34b Csrnp3 Galnt14 Zic2 Nckipsd St8sia5 Daam1 Rab36 Plcb4 Tbc1d22b Sec24d Tmem179 Cygb Iqck
Snrk Ogfod1 Pprc1 Pomgnt2 Grb10 Nrxn2 Tspyl2 Tecr Kcnc2 Dennd6b Cc2d1a Dctn1 Nacad Tenm3 Nsf Atp6v1a Hsp90aa1 Usp14 Dync1li1 Dpysl5 Dennd5b Nexmif Inpp5j Gcn1 Calb2
Epb41l4a Ret Pafah1b3 Slc38a9 Pnck Mib2 Urm1 Nelfcd

Down-regulated or lower (853):
Tec, Cep20, Klk7, Col5a3, Mapk1, Snn, Stk40, H3c13, Ptprc, Prkar2b, Parp9, Ngef, Arhgef2, Purb, Pitpnm2, Phyhip, Il12b, Ptpn1, Itga6, Chn2, Id1, Mxra8, Tpp1, Ffar2, Ppp1r14d,
Prkcb, Traf4, Peli2, Fgf16, Anxa2, Fosl2, B4galnt3, Kdelr1, Sinhcaf, Rnf149, Naprt, Hapstr1, Tgm1, Dcst2, Ptk2b, Sun2, Adora2a, Pcp4l1, Atp6v0a2, Cd34, Tnnt1, Strn, Usp28, Il21, Cx3cl1,
Chtop, Rps6ka3, Ptgr3, Stat2, Gnb5, Gpha2, Ccnd1, Ticam1, Npy1r, Hoxb3, Lrg1, Ctla4, Heatr4, Vma21, Cpped1, Mpz, Pde8b, Prss23, Lrtm2, Osbpl8, Gsr, Ddx21, Lgals1, Rlbp1, Acsm4,
Dusp18, Ccnd2, Cd244a, Lactb, Calm2, Slc15a1, Tead4, Cxcl14, Atp6v1e2, Egr1, Gp2, Gpr15, Cebpd, Pdp1, Serping1, Gata3, Pitpnc1, Tmem70, Tax1bp3, Pole3, Mmrn2, Pcsk2, Mknk2, Eif2ak2, Camk2n1,
Bahd1, Tmem176b, Camkk2, Tamalin, Pak6, Nos2, Fstl1, Serinc4, S100a11, Cavin1, Htra1, Edem1, Scarb1, Senp2, Rnf4, Ajuba, Hao1, Selenot, Adgre1, Anxa3, Plxnd1, Zfand6, Phox2a, Scimp, Atp8b4,
Ddah2, Cebpg, Cd109, Snorc, Ankrd65, Abhd2, Dcaf12, Msn, Cpz, Strip2, Fgf2, Trib1, Slc30a4, Msr1, Aspg, Vim, Afap1l2, Ubl3, Htr2a, Zfp148, ZNF180, Myo7b, Tfcp2l1, Shisa5, Tspo,
Hrc, Usf3, Klk8, Tsga10ip, Tmprss4, Ly6d, Sh3bp4, Hpca, Slc30a1, P4ha3, Hapln1, Kcna5, Syt6, Gng7, Adcy5, Hip1r, Ffar3, Dcaf4, Nr5a1, Scn4b, Pvrig, Podnl1, Acot12, Hvcn1, Kbtbd12,
Dhx16, Cylc1, Gadd45b, Trex1, Smim3, Pamr1, Tnni3, Kcnj2, Cadm4, Cnn3, Mef2c, Gabrr1, Atxn1, Ctsl, Cxcl9, Zfyve28, Lgals9, Ckb, Drd1, Gcnt2, Rnase13, S100a13, Hc, Hipk4, Emx1,
Stat3, Serp1, Kif2c, Slc13a3, Rras2, Tnni3k, Yipf6, Parp10, Zfp3, Speg, Dab1, Prpf38a, Plagl2, Hmgn1, Tnfrsf8, Rasgrp1, Gdf15, Cd226, Hs6st1, Atf1, Bsn, Rbp1, Ypel2, Rgs4, Spmap2l,
Kcnj4, Mllt10, Cdk19, Cdk6, Taf13, Efemp1, Zfp703, Etv6, Tpm1, Epb42, Lsm14b, Vhl, Smpdl3a, Snx31, Trip6, Fyb2, Selenof, Cdo1, Gjb5, Chmp3, Ndst1, Fstl4, Cldn15, Mettl9, Islr2,
Cdc42ep5, Ryk, Myd88, Ier5, Rigi, Zdhhc18, Cplane2, Adora1, Has2, Klf3, Apcdd1, Nus1, Lrrd1, Yipf1, Cdc42se2, Drc11l, Smim38, Ankrd66, Cited4, Wbp1l, Hbegf, Lin7c, Chn1, Tnfaip2, Myom2,
Lrpap1, Zcchc10, Plk2, Sgcb, Slc24a4, Nipa2, Nab2, Ube2e3, Homer1, Nexn, Slc44a2, Ptbp3, Angptl3, Fmr1, Katna1, Slc41a1, Znfx1, Ccdc69, Smpd3, SERHL2, Tomt, Lrrc7, Scgb3a1, Pdpn, Gfpt2,
Pde10a, Psors1c2, Rab12, Mcl1, Krt12, Osgin1, Ctsd, Entpd1, Eif4g2, Raly, Pon2, Ccdc188, Igf2bp2, Prelid2, Ccr7, Nfatc1, Tfap2d, Parp14, Kcnip3, Ptges, Pmepa1, Tchh, Tst, Sulf1, Rock2,
Tlcd4, Fam163b, Rln3, Pde2a, Mlana, Tmem44, Ube2g2, Nxpe2, Cd151, Pbxip1, Cenpk, Rc3h2, Slc7a2, Ankrd33b, Dhh, Wdr26, Tex13b, Sntb2, Slc17a7, Gsap, Lrrc10b, Cyrib, Vps36, Rab5c, Rpl15,
Psmb11, Hmox1, Rnf44, Dkk3, Sertad4, Tmem198, Mall, Ccdc88b, Ppp1r1b, Lzts1, Oxct1, Rbck1, Stat6, Ncapg, Fcer1g, Aph1a, Osmr, Mcoln2, Syt12, Asic3, Mab21l3, S1pr4, Cd4, Crot, Capn12,
S100a6, C1qb, Otulinl, Icam2, Wdr88, Tbc1d20, Stard10, Lrp4, Fam178b, Tcf7, Gtf2h3, Tifa, C1qtnf12, Plac8l1, Ccsap, Samd13, Rasl10a, Laptm4a, Ppp1r15a, Nek6, Nutf2, Acap1, Chrdl1, Ogfr, Usp2,
Inf2, Mllt6, Clic1, Usp53, Tdrd7, S100a1, Tafa2, Tulp2, Mdfic2, Ephx1, Trps1, Rgs7bp, Mcur1, Arel1, Wwc1, Sbds, Adam2, Cadm2, Ctsb, Trp53inp2, Aftph, Tnfrsf14, Sertad2, Plk5, Trim63,
Mertk, Kat2b, Tgfa, Ankle1, Twsg1, Zbtb18, Pcp4, Wbp2nl, Arhgap18, Spesp1, Ankdd1b, Tlr2, Map1lc3b, Cacnb4, Tut7, Cngb3, Vcam1, Dgkh, Lgals3, Capza2, Smim7, Rad50, Cenpb, Ikzf5, Fam187a,
Sdhaf2, Vps37b, Mical1, Prkd1, Kctd19, Tiam1, Egln1, Tacr2, Ripk2, Mfap5, Ilf2, Arg2, Rab11fip2, Mgll, Ggta1, Synpo, Cd22, Cyld, Rnase10, Slc38a3, Ankrd22, FCGR1A, Hcls1, Ppp2r5a, Sox1,
Dusp13a, H3-4, Sh3rf2, Phlda1, Cd96, Bace2, Midn, St14, Rtl3, Stard8, Psma4, Syngr4, Dtx3l, Fzr1, Pcare, Inhba, Adra2c, Gucy1b1, S1pr3, Tesc, Ccdc172, Rbfox3, Ets1, Cimip3, Ostf1,
Mdm2, Cpn1, Casq2, Fgfrl1, Drd2, Kcnh1, Cpvl, Kctd1, Lrrc69, Matn1, Mki67, Hycc1, Jak2, Ncan, Spata19, Glmp, Cxcr5, Prkcz, Cacna2d1, Opn1sw, Hspb8, Cdc42bpg, Kcnd2, Abca1, Sack1g,
Cdkn1a, Bcl2l14, Ntng2, Gpr88, Sertad1, Sema5b, Igf2bp1, Tnfrsf11b, Hey1, Ccl22, Lrat, Ifrd2, Fxyd1, Emx2, Dio2, Osbpl5, Wnt8b, Ark2n, Baz1a, Wwtr1, Ptp4a2, Ppp1ca, Axdnd1, Arhgef3, Igfbp2,
Exoc4, Ccm2, Grin2a, Bmx, Inpp5a, Ubr7, Rbm7, Nras, Zdhhc14, Camk2a, Atp2b1, Tac1, Efnb2, Luzp2, Ptprj, Lrrc75a, Adrb1, Otog, Plcb1, Pla2g10, Aff1, Kbtbd13, Erf, Ier5l, Lrrc57,
Pou4f3, Tor3a, Arpp19, Ropn1, Mbtd1, Aqp4, Rela, Mybpc1, Dusp5, S100a16, Tmcc1, Dlgap4, Ppp1r2, Chchd3, Ube2j2, Steap4, Ilk, Phactr1, Tnfrsf4, Hes3, E2f4, Brinp1, Spo11, Lta, Jchain,
Il27, Ostm1, Rb1, Jcad, Arhgap29, Calml3, Ccng1, Cdh9, Tmem120b, Them5, Trim25, Gpr31, H6pd, Ca9, Hspb3, Tlk1, Slc34a2, Alkal2, Lbx2, Arhgap32, Ulbp1, Stk32c, Klrk1, Dusp6, Tceal8,
Mpv17l, Cln8, Tmem41a, Trim47, Ppp3ca, Kdm7a, Egr3, Foxs1, APOBEC3H, Krt23, Fbxo32, Klc3, Cnih4, E2f1, Apof, Krt20, Trpv1, Camk2b, Ptpn5, Lmo4, C1qa, Susd6, Drd4, Relb, Azgp1,
Acsbg2, Dlg1, Tex14, Azin1, Sox11, Tbx20, Hmgb4, Tmod1, Gprin3, Axl, Vrtn, Erlin1, Plekhg6, Stac3, Ilrun, Prdx5, Plg, Ctsc, Zbtb35, Bmp7, Depdc1a, Fmnl2, Tor4a, Sftpc, Irf9,
Gfap, Pno1, Eef1a1, Ddr2, Rgs12, Aqp2, Snai3, Chst2, Adcy10, Gpr143, Cnot6, Nin, Irf7, Rbfox1, Calm1, Mylk2, Zswim6, Lonp1, Abhd17c, Mfap3l, Npw, Mark2, Nkx1-2, Gfod1, Aurkc,
Cops7b, Klf9, Mrps6, Tmprss3, Itgav, Sh2d4b, Krt10, Saxo5, Ppp6r1, Tnfrsf1a, Kcnq3, Cd5l, Rrp9, Rasd2, Ythdf1, Mmp14, Gpr26, Rcsd1, Epo, Rhbdf1, Anxa4, Pros1, Nedd4l, Mbd2, Epb41,
Nkx3-1, Ttll10, Syncrip, Akt2, Sucnr1, Heatr3, Irag2, Krt9, Coq10b, Adam7, Ubald2, Mpc1, Ch25h, Nckap1, R3hdm4, Ccn1, Ppp3r1, Spry2, Fscn1, Efemp2, Mcm7, Dhrs7, Rpl27a, Smim41, Tmem190,
Entrep3, Kank3, Icam1, Rcan1, Dnah12, Rgs9, Baat, Ltbr, Cyb5r3, Abi2, Tshz1, Nrp2, Pnpla3, Icos, Large2, Hyal1, Pmaip1, Ccng2, Loxl4, Kcnh3, Duox2, Unc119b, Csnk1a1, Clip4, Gucy1a1,
Inka2, Tmem176a, Nedd1, Rragd, Cyria, Tnfsf14, Rpl7, Ostn, Rrp8, Sbno1, Cdc40, Sbno2, Cyp27b1, Flrt2, Mybpc3, Tssk4, Ybx1, Bnip2, Nucks1, Prf1, Cnksr1, Arid5a, Fcgrt, Pgc, Tdg,
Pnrc2, Pik3c2g, Dek, Mpp3, Limd2, Cd63, Cracdl, Septin11, Arpc2, Nes, Il25, Unc13d, Aebp1, Tagln2, Skil, Myo1b, Ramp1, Avpi1, 4833439L19Rik, Pik3ap1, Enc1, Acvr1c, Nuggc, Folr2, Ly6k,
Gzmb, Elovl5, Tspan4, Rnf213, Nrros, Ccdc90b, Rcvrn, Tlr3, Lpar5, Dhrs1, Rbm18, Gch1, Hoxa1, Ndfip2, Gabrd, Ube3b, Itpr1, Carnmt1, Cdc42se1, Wipf3, H3-3A, Ptn, FTL, Tbl1xr1, Xkr5,
Gsx2, Ephx3, Epcam
